Organism: Homo sapiens
Source: Harmonizome dataset LINCS L1000 CMAP Signatures of Differentially Expressed Genes for Small Molecules
Set type: small molecule perturbation
Association: gene-small molecule associations by differential expression of gene following small molecule perturbation
Measurement: gene expression by L1000 assay

Increased expression (75):
1060P11.3, ACKR3, ACTR2, AQP1, ASNS, ASS1, ATF3, BAG3, BMP2, C6orf62, CBS, CCND2, CD55, CDKN1A, CHI3L1, CHIC2, CLC, CLIC4, CLU, COL9A2, CXCL8, DCN, DNAJB1, DNAJB2, DOK5,
EGFR, EMP1, ETS1, FOLR1, FXYD6, GPM6B, HCAR3, HMOX1, HSPA1A, HSPA6, HSPH1, IER5, IFITM1, KCNJ2, KLF4, KRT5, KRT6A, LTBP1, MAOB, MAP1LC3B, MAPK1IP1L, MMP1, MMP3, MMP7, MT1M,
MYC, NAMPT, NPC1, ODC1, PAX8, PDGFA, PDGFRA, PEA15, PLA2G2A, PLPP3, PTN, PTPRD, RAB6A, RBP4, RGS2, S100A9, SERTAD2, SFN, SLPI, SOD2, TRIM29, TSC22D1, TXNRD1, UFM1, WSB1

Decreased expression (53):
PTTG1, NEK2, CCNA2, TACC3, MKI67, ALDH1A3, CCND1, RACGAP1, RHOBTB3, PRSS23, CDC20, SHCBP1, KIF2C, ERBB3, LAMB1, CENPF, DLGAP5, IER3, MLEC, KPNA2, SERPINE2, UBE2C, TPX2, AURKA, MOK,
UBE2S, CA12, TCN1, TOP2A, FLT3, DKK1, PSPH, ICMT, BUB1, ASPH, SUV39H1, ARL6IP5, GTSE1, PRC1, CDK1, FZD2, CALD1, PLK1, KIF23, CCNF, HPGD, CENPA, ALCAM, CEACAM5, KIF20A,
CDC25B, KIF18B, HOXC6

Gene list: BRD-K77547920_-666_A375_6.0_h_10.0_um
